# Cell-essential genes from a targeted transcription factor screen in MV4-11

Organism: Homo sapiens
Source: BioGRID ORCS
Library: CRISPRn Targeted Transcription Factor Domain Library (Vakoc, 2018) (CRISPRn, knockout, Cas9)
Format: Pool, negative selection
Genes scored: 1427
Analysis: Log2 Fold Change (L2FC)
Hit criterion: Score.1 (CRISPR Score (CS)) < -1.5
Study: Tarumoto Y (2018), PMID 29526696

this is not a genome-wide screen; the authors screened a targeted transcription factor domain library in AML versus non-AML cells

Hits (102):
- MYC (MYC proto-oncogene, bHLH transcription factor): CRISPR Score (CS) -8.43
- IRF8 (interferon regulatory factor 8): CRISPR Score (CS) -7.36
- TTF1 (transcription termination factor 1): CRISPR Score (CS) -7.21
- CEBPA (CCAAT enhancer binding protein alpha): CRISPR Score (CS) -7.03
- TERF1 (telomeric repeat binding factor 1): CRISPR Score (CS) -6.81
- MYB (MYB proto-oncogene, transcription factor): CRISPR Score (CS) -6.67
- ZFP64 (ZFP64 zinc finger protein): CRISPR Score (CS) -6.39
- ZZZ3 (zinc finger ZZ-type containing 3): CRISPR Score (CS) -6.26
- GFI1 (growth factor independent 1 transcriptional repressor): CRISPR Score (CS) -6.11
- TERF2 (telomeric repeat binding factor 2): CRISPR Score (CS) -5.96
- CDC5L (cell division cycle 5 like): CRISPR Score (CS) -5.87
- NFYA (nuclear transcription factor Y subunit alpha): CRISPR Score (CS) -5.77
- ATF4 (activating transcription factor 4): CRISPR Score (CS) -5.6
- MTF1 (metal regulatory transcription factor 1): CRISPR Score (CS) -5.37
- ZPR1 (ZPR1 zinc finger): CRISPR Score (CS) -5.33
- AHR (aryl hydrocarbon receptor): CRISPR Score (CS) -5.3
- YY1 (YY1 transcription factor): CRISPR Score (CS) -5.24
- STAT5B (signal transducer and activator of transcription 5B): CRISPR Score (CS) -5.23
- HINFP (histone H4 transcription factor): CRISPR Score (CS) -5.11
- MAX (MYC associated transcriptional regulator X): CRISPR Score (CS) -5.11
- MEF2D (myocyte enhancer factor 2D): CRISPR Score (CS) -5.08
- SPI1 (Spi-1 proto-oncogene): CRISPR Score (CS) -4.98
- NRF1 (nuclear respiratory factor 1): CRISPR Score (CS) -4.93
- FLI1 (Fli-1 proto-oncogene, ETS transcription factor): CRISPR Score (CS) -4.84
- SNAPC4 (small nuclear RNA activating complex polypeptide 4): CRISPR Score (CS) -4.81
- RUNX1 (RUNX family transcription factor 1): CRISPR Score (CS) -4.63
- YBX1 (Y-box binding protein 1): CRISPR Score (CS) -4.59
- ZBTB17 (zinc finger and BTB domain containing 17): CRISPR Score (CS) -4.59
- SP1 (Sp1 transcription factor): CRISPR Score (CS) -4.51
- SUB1 (SUB1 regulator of transcription): CRISPR Score (CS) -4.45
- UBTF (upstream binding transcription factor): CRISPR Score (CS) -4.37
- SMARCE1 (SWI/SNF related BAF chromatin remodeling complex subunit E1): CRISPR Score (CS) -4.36
- ZNF335 (zinc finger protein 335): CRISPR Score (CS) -4.36
- NFYC (nuclear transcription factor Y subunit gamma): CRISPR Score (CS) -4.24
- CEBPZ (CCAAT enhancer binding protein zeta): CRISPR Score (CS) -4.21
- GABPA (GA binding protein transcription factor subunit alpha): CRISPR Score (CS) -4.2
- FOXD4L5 (forkhead box D4 like 5): CRISPR Score (CS) -4.18
- ZBTB7A (zinc finger and BTB domain containing 7A): CRISPR Score (CS) -4.16
- ZNF143 (zinc finger protein 143): CRISPR Score (CS) -4.15
- CBFB (core-binding factor subunit beta): CRISPR Score (CS) -4.04
- TFAP4 (transcription factor AP-4): CRISPR Score (CS) -3.99
- HMGB1 (high mobility group box 1): CRISPR Score (CS) -3.99
- ZBTB11 (zinc finger and BTB domain containing 11): CRISPR Score (CS) -3.98
- TFAM (transcription factor A, mitochondrial): CRISPR Score (CS) -3.9
- MEF2C (myocyte enhancer factor 2C): CRISPR Score (CS) -3.84
- TFDP1 (transcription factor Dp-1): CRISPR Score (CS) -3.82
- ZNF207 (zinc finger protein 207): CRISPR Score (CS) -3.78
- GTF3A (general transcription factor IIIA): CRISPR Score (CS) -3.71
- FOXD4L1 (forkhead box D4 like 1): CRISPR Score (CS) -3.7
- THAP12 (THAP domain containing 12): CRISPR Score (CS) -3.68
- FOXD4L6 (forkhead box D4 like 6): CRISPR Score (CS) -3.64
- PITX1 (paired like homeodomain 1): CRISPR Score (CS) -3.62
- ZNF699 (zinc finger protein 699): CRISPR Score (CS) -3.52
- TOX4 (TOX high mobility group box family member 4): CRISPR Score (CS) -3.4
- RCOR1 (REST corepressor 1): CRISPR Score (CS) -3.38
- CTCF (CCCTC-binding factor): CRISPR Score (CS) -3.24
- ZFAT (zinc finger and AT-hook domain containing): CRISPR Score (CS) -3.18
- HMGXB3 (HMG-box containing 3): CRISPR Score (CS) -3.06
- STAT5A (signal transducer and activator of transcription 5A): CRISPR Score (CS) -2.98
- ARID1A (AT-rich interaction domain 1A): CRISPR Score (CS) -2.8
- KAT7 (lysine acetyltransferase 7): CRISPR Score (CS) -2.8
- MEIS3 (Meis homeobox 3): CRISPR Score (CS) -2.64
- ZMIZ1 (zinc finger MIZ-type containing 1): CRISPR Score (CS) -2.58
- HOXA10 (homeobox A10): CRISPR Score (CS) -2.56
- ARID3A (AT-rich interaction domain 3A): CRISPR Score (CS) -2.5
- DNAJC2 (DnaJ heat shock protein family (Hsp40) member C2): CRISPR Score (CS) -2.48
- FOXD4 (forkhead box D4): CRISPR Score (CS) -2.45
- NFYB (nuclear transcription factor Y subunit beta): CRISPR Score (CS) -2.45
- MTA2 (metastasis associated 1 family member 2): CRISPR Score (CS) -2.44
- VEZF1 (vascular endothelial zinc finger 1): CRISPR Score (CS) -2.42
- SRF (serum response factor): CRISPR Score (CS) -2.4
- REST (RE1 silencing transcription factor): CRISPR Score (CS) -2.4
- LYL1 (LYL1 basic helix-loop-helix family member): CRISPR Score (CS) -2.37
- ARNT (aryl hydrocarbon receptor nuclear translocator): CRISPR Score (CS) -2.36
- MBD2 (methyl-CpG binding domain protein 2): CRISPR Score (CS) -2.34
- THAP11 (THAP domain containing 11): CRISPR Score (CS) -2.25
- PLAGL2 (PLAG1 like zinc finger 2): CRISPR Score (CS) -2.22
- MAFA (MAF bZIP transcription factor A): CRISPR Score (CS) -2.21
- ETS2 (ETS proto-oncogene 2, transcription factor): CRISPR Score (CS) -2.19
- ARID2 (AT-rich interaction domain 2): CRISPR Score (CS) -2.12
- POU5F1 (POU class 5 homeobox 1): CRISPR Score (CS) -2.09
- PRDM15 (PR/SET domain 15): CRISPR Score (CS) -2.06
- HSF1 (heat shock transcription factor 1): CRISPR Score (CS) -2.05
- TADA2B (transcriptional adaptor 2B): CRISPR Score (CS) -2.01
- PIAS4 (protein inhibitor of activated STAT 4): CRISPR Score (CS) -1.96
- CREB1 (cAMP responsive element binding protein 1): CRISPR Score (CS) -1.95
- IKZF1 (IKAROS family zinc finger 1): CRISPR Score (CS) -1.94
- SSRP1 (structure specific recognition protein 1): CRISPR Score (CS) -1.89
- ZNF217 (zinc finger protein 217): CRISPR Score (CS) -1.82
- ZEB2 (zinc finger E-box binding homeobox 2): CRISPR Score (CS) -1.82
- ZNF236 (zinc finger protein 236): CRISPR Score (CS) -1.81
- ZNF407 (zinc finger protein 407): CRISPR Score (CS) -1.78
- HOXA9 (homeobox A9): CRISPR Score (CS) -1.78
- NANOG (Nanog homeobox): CRISPR Score (CS) -1.73
- ZNF705G (zinc finger protein 705G): CRISPR Score (CS) -1.71
- ZNF701 (zinc finger protein 701): CRISPR Score (CS) -1.7
- CEBPD (CCAAT enhancer binding protein delta): CRISPR Score (CS) -1.63
- ZBTB45 (zinc finger and BTB domain containing 45): CRISPR Score (CS) -1.62
- ZNF813 (zinc finger protein 813): CRISPR Score (CS) -1.6
- PRDM9 (PR/SET domain 9): CRISPR Score (CS) -1.59
- SATB1 (SATB homeobox 1): CRISPR Score (CS) -1.54
- FOXD2 (forkhead box D2): CRISPR Score (CS) -1.52

Cells: MV4-11 (Acute Myeloid Leukemia Cell Line)
Setup: Timecourse, 12 Doublings
Phenotype: cell proliferation
